Organism: Homo sapiens
Source: Harmonizome dataset LINCS L1000 CMAP Signatures of Differentially Expressed Genes for Small Molecules
Set type: small molecule perturbation
Association: gene-small molecule associations by differential expression of gene following small molecule perturbation
Measurement: gene expression by L1000 assay

Increased expression (17):
DMBT1, PCK1, MVP, NIBAN1, PMAIP1, HOXB2, RCBTB2, MMP1, DDX17, HOXB6, COL1A2, CXCL3, CLIC4, AZGP1, DDIT4, JUN, 1060P11.3

Decreased expression (2):
EFEMP1, GCLC

Set: BRD-A75817871_blebbistatin_PC3_24.0_h_40.0_um
